# Cell-essential genes in NCI-H520

Organism: Homo sapiens
Source: BioGRID ORCS
Library: Avana (CRISPRn, knockout, Cas9)
Format: Pool, negative selection
Genes scored: 17670
Analysis: CERES
Hit criterion: Score.2 (FDR) < 0.05
Study: Meyers RM (2017), PMID 29083409

To identify gene hits at an FDR < 0.05, ORCS estimated FDRs for the CERES Avana dataset using customized gold-standard positive and negative sets of genes. The custom positive set included genes essential in at least 90% of cell lines in both the CERES Avana dataset (PMID:29083409) and the 10 lines included in Bertomeu et al. (PMID:29038160). The custom negative set included genes essential in zero cell lines from one of the two datasets and in <=10% of the other dataset.

Hits (1663):
TXNL4A, PSMD14, PSMB3, WEE1, RAN, TBC1D3C, EIF2S1, YRDC, PSMA1, WDR43, POLR2L, SNRPD1, DDX49, LSM2, MAK16, SS18L2, ESPL1, FARSB, EEF2, HNRNPK, SNRPF, WDR82, ANKLE2, RPL18, PRPF19,
SBDS, PRPF8, VPS25, RPL9, MYC, PSMA6, RBM22, BUB1B, RACK1, PHF5A, SNRPD2, EIF3A, XPO1, VCP, DYNLRB1, CCT3, CAPZB, RPS20, SF1, POLR2A, RFC2, CDC45, BUB3, SARS1, KIF11,
WBP11, COPA, RRM2, SNRNP200, UTP15, GUK1, NUF2, SMU1, RPL37, PMPCA, CHMP6, NOP58, PSMB5, FAU, ZMAT2, RUVBL1, LUC7L3, CDC123, POLR2I, MASTL, POLR3B, POLR1C, PCBP2, RAE1, ATP6V1F,
CDC5L, YARS1, PSMA3, MED11, COPB1, AARS1, ATP6V0C, KPNB1, POLR2E, CHAF1B, TOP2A, SF3A1, DBR1, TRAPPC3, INTS11, ADSL, DHX37, SYS1, CDK1, ELP6, TSR1, DDB1, NOP2, PSMB4, RPS29,
RPL23, LTO1, XRCC6, SDE2, DHDDS, NEDD8, XRN2, PAFAH1B1, PSMA5, NACA, PUF60, RPL14, PPWD1, NUP85, SCAP, METTL16, ATP6V1B2, ANAPC11, THAP1, XAB2, SNRPE, RPL24, TUBGCP2, DTL, POLR2J,
SRSF2, CTCF, CDC16, ATP1A1, GINS2, EIF3CL, CDC7, POLR3A, ETF1, NIP7, CDCA8, RABGGTB, SF3B4, EIF4A1, RSL24D1, EIF3G, RPL12, CPSF4, DPAGT1, PRELID1, INCENP, POLR2B, RRM1, PCNA, KARS1,
BUD31, EIF1AD, ILF3, NSF, HDAC3, COPB2, SNRPB, PPP1R12A, TBC1D3H, RNGTT, RPL10A, NEDD1, DYNC1H1, GINS1, INTS3, CLNS1A, NARS1, AURKA, EIF3E, SF3B5, CWC22, CRNKL1, TIMELESS, PSMA4, SNRPA1,
CIAO1, PDCD11, FCF1, POLR3F, CENPK, PDRG1, PELP1, RPS15A, UTP4, PWP2, CENPN, COPS6, DDX56, CUL1, PSMD4, GGPS1, POLR3H, SOD1, RAD21, INTS9, UBTF, DDX54, TRRAP, HNRNPH1, POLR2C,
TIMM10, MCM7, CLTC, SEC13, SRP54, PRPF6, NCAPG, PRPF38A, MIS18A, SNRPC, PSMD3, TCP1, ZPR1, PSMB6, RCC1, RBM8A, SRBD1, EIF5, AFG3L2, TXN, SUPT6H, ALG11, PSMD13, MED4, RPS9,
RPL32, CCT4, CDK7, RPS11, HSPA9, NFS1, PSMA7, ELL, DDX41, CPSF1, PRPF31, AIRIM, ISCU, OSGEP, RACGAP1, RPL27, RPL4, CDC27, TAF6, SPC24, ALDOA, GSPT1, SACM1L, LYRM4, COPG1,
TRNT1, ATP6V1A, RPS6, WDR18, TFRC, ECT2, DDX10, COPE, ELP3, EXOSC8, NAE1, TARS1, YKT6, PSMD6, PPA1, PCID2, ARL2, ORC6, BUD23, NUDT21, MED30, RPS16, SRSF3, ABCE1, BIRC5,
WDR12, NVL, ANAPC2, PSMA2, EIF3B, UTP20, U2AF1, USP5, BRF2, PSMC3, ERH, NOL10, PSMD7, COPS3, PPP1R8, RPAIN, WDR55, DDX55, PGS1, SNW1, NELFB, TUBB, MTREX, GEMIN6, UBR4,
GPN2, SPOUT1, SFPQ, RPS12, PDCD2, CHERP, UPF1, GARS1, PLK1, GAPDH, PRMT1, CSTF1, HAUS1, POLR1A, ELP5, ELP1, RPS24, SRSF7, DYNC1I2, LSM8, SF3A2, RPL19, ATP2A2, GPN1, PRC1,
KANSL3, RPS19, NMT1, SUPT16H, TPI1, DONSON, CHEK1, ARHGEF7, UBE2M, DTYMK, NCAPG2, TRAPPC1, RSL1D1, IK, LONP1, RPS17, RRP12, NUS1, PMF1, MED8, RBM25, POLR3K, CARS1, MCM2, SAE1,
CHD4, URI1, DDX47, CNOT3, TRMT112, KRI1, TAF1C, CRCP, EXOSC4, NHLRC2, GTPBP4, CDC23, KIF23, HNRNPC, CKAP5, RPA1, PCBP1, PRELID3B, RPL7A, RPL31, SMG1, EIF3I, CIAO3, RPL11, RFC3,
FBXO5, ATP6V1G1, SSRP1, GET3, SMC2, BCLAF1, PSMB7, DNAJC17, PSMC5, SF3A3, NCBP2, PSMB2, PCF11, TUT1, IPO13, AURKB, GNB1L, RPS3, NAA50, INTS1, SRP14, WNK1, PSMD1, SRSF1, RPL13,
CSNK2B, CDC20, RPL8, NUP98, GRPEL1, TONSL, PFDN6, HIRA, SNAPC1, EEF1B2, HAUS5, FBL, RPLP2, QARS1, CTNNBL1, TUBG1, SYF2, LRR1, RUVBL2, CRKL, TNPO3, LSM6, KRAS, METTL14, POLR2D,
SF3B2, WDR77, POLD3, UBL5, SAP30BP, POLR1B, CHMP2A, SNU13, EIF3D, SEH1L, JAZF1, MRPL21, HYOU1, RPLP0, CPAMD8, DNM2, NOB1, WDR1, THOC7, AP2S1, MTBP, VPS33A, PRIM1, RPS8, NCBP1,
SF3B3, DPH3, COPZ1, NRF1, RABGGTA, H3C15, POLD1, SMARCB1, BORA, SON, SMC3, AFG2B, ACTL6A, RPL18A, ARCN1, SNAPC3, NAA15, PSMD11, RPL35, SNRNP35, PES1, GINS4, RNMT, RPS25, URB1,
GMPPB, IARS1, POC1A, ALG2, NOL6, SLC39A7, POP5, MMS22L, RPP21, RPA3, SNRNP27, MARS1, GEMIN5, NUP93, MAD2L2, DHX8, TOMM40, MTOR, VPS28, SNAPC5, RNPC3, HARS1, USP8, WDR75, VIRMA,
TUBGCP4, PELO, COPS4, SEC61A1, PRMT5, PFDN2, RPL27A, ZBTB11, SNRPG, ECD, NUBP2, TRIAP1, RPL26, ATP6V0B, NOC3L, GTF2H4, RPL7, UFD1, TMED7, SBNO1, RPL5, YJU2, ILK, TRAPPC11, UFM1,
COG3, DHX33, GMPS, POLE, SUPT5H, SCFD1, RFT1, UBAP1, SEM1, NOP14, NAPA, ACTR2, POLE2, EIF5A, MIS12, CIAO2B, UBA5, SF3B1, MFAP1, PSMC2, NCKAP1, IMP3, SNRNP25, PAK1IP1, NMD3,
TTI1, NOP56, NOC4L, FOXD4, VPS18, CCT2, FNTB, DDX42, DUT, IFITM3, LSM3, TAF8, BYSL, NRBP1, NOP10, ISY1, NUP205, MRGBP, KTI12, TTK, EIF4A3, TPX2, NIFK, COPS5, TIMM13,
MAGOH, DHPS, CMTR1, SRP72, PABPC1, SAP18, POTEG, RPAP1, NCAPD3, ACTR6, RPL3, VARS1, RPS28, TOP3A, UBE2I, MED9, PSMG4, PKM, TANGO6, PABPN1, SUPV3L1, DNM1L, CENPW, GRB2, IMP4,
SNAP23, CLP1, LSM7, SPC25, EXOSC10, SUMO2, CPSF2, TFDP1, ZMAT5, NSMCE1, KCMF1, ZNHIT2, AHCY, SNUPN, TTC27, MCM5, PAM16, EP400, TOMM22, SMG6, HEATR1, ZNF217, PSMC6, PPP4C, CCND1,
NLE1, ARIH1, ALG1, ILF2, PYROXD1, RPL36, COPS8, EEF1A1, GTF2A2, CHCHD4, VPS41, TBCB, SRRM1, RMP64, RPN1, INTS6, DHX15, CFAP298, NDC80, RTCB, PRPF38B, WARS1, NOTCH2NLA, PI4KA, RIC1,
HINFP, ROMO1, POLR2G, CCNB1, DNAJC11, NUP133, NUP214, EIF4B, UBE2N, IFITM2, MNAT1, NPLOC4, EIF3M, EXOC3, IPO11, UBA3, TRAPPC4, CTU2, NUP62, NAA20, RBM17, RAD51, TICAM2, MOCS3, PFN1,
THOC3, NOL9, DRAP1, SHQ1, SASS6, SYMPK, RPS18, CENATAC, TAF5, TICRR, MIS18BP1, EIF2B2, BMS1, DMAP1, RPS2, TLN1, INTS5, PLRG1, CCT5, DAD1, NCAPH2, CDK9, RPP14, CDIPT, TARDBP,
DCTN3, SSU72, RPL6, LARS1, MRPL33, MDN1, RPSA, RRS1, ARMC7, PPIL1, DDX23, COX17, CDC42, WDR74, RPL34, WDR5, NUTF2, RPS13, RPS27A, FIP1L1, DCTN6, PGD, CDT1, KIN, PPP1R2,
RPS3A, TUBGCP5, CCNA2, EMC3, TFIP11, CCT8, TBCC, HNRNPM, RPE, CDH1, SDHB, RBM5, YAE1, RBBP5, UTP18, STX5, DOCK5, RPL37A, SLU7, ZMYND8, FMC1-LUC7L2, EIF2B1, PPP1R10, PLK4, MCM3AP,
RPS14, SMNDC1, RBM28, WWTR1, HAUS6, SNF8, EIF2S2, TRAPPC5, CHMP5, DCTN5, RBM39, MED17, MAT2A, PTPA, GOSR2, CHAF1A, WDR24, SRSF10, GRWD1, THOC5, H2BC11, HSPD1, MMS19, EIF2B3, YWHAZ,
SUGP1, TAF7, CSE1L, MLST8, EIF2B4, PSMD12, PTPN23, GPN3, U2AF2, RBAK-RBAKDN, RBM14, ACO2, TBCD, ZNF492, SART3, PPAN, ZNF830, EWSR1, KRABD5, MED7, ELAC2, UBE2D3, FERMT1, SENP6, EXOSC7,
DDX27, ANAPC1, SKP1, ANKRD20A2P, SNIP1, BCAR1, ITGB1, TRAIP, TMED2, NCAPD2, DARS1, CDC6, WDR7, RAC1, TRPM7, INTS4, MAD2L1, EFL1, CINP, TSEN54, TYMS, RPS23, CMPK1, PYM1, GNL2,
SNRNP70, MED6, CTPS1, AFG2A, ATP6V1C1, PHB2, UTP3, ERCC2, GEMIN4, SKP2, RTF2, GPS1, EXOSC2, EPC2, SNRPD3, OR4F4, UAP1, GTF2B, FDPS, SDHA, VMA12, PSMD2, NXF1, DSN1, DENR,
PARD6B, KRR1, OSTC, PPP1R7, YARS2, NBAS, THOC1, CENPA, INTS7, EIF6, SRP68, CCDC86, EXOSC5, CNOT9, ICE2, RAB7A, CDC40, PIK3C3, RPF2, RGPD6, NOP16, RPL17, PAICS, RAB6A, NAPG,
NDOR1, CDK11A, PPP6C, LCE1C, EMC7, MCM4, IPO7, NUP43, SCD, RPN2, AHCTF1, SMN2, MRTO4, SINHCAF, POLR2H, C9orf78, PSMG3, EBNA1BP2, AP2M1, TAMM41, RPTOR, INTS8, U2SURP, OTOP1, SMC4,
STRAP, TRAPPC8, DDOST, BRD4, PPP2R3C, HMGCR, YJU2B, VMA22, PPY, USP36, AQP7, PDAP1, NRDE2, PPP2R1A, ACTR8, MRPS23, EPRS1, VMP1, BOP1, AGAP6, LAMTOR3, HGS, MRPL57, MCM6, PSME1,
CPSF3, NSA2, DR1, HSPE1, NELFCD, TBL3, SFSWAP, BAP1, MPHOSPH10, BRIX1, PFAS, GTF2E1, PSMC1, EIF3H, COASY, SRFBP1, RPL38, DDX6, MAU2, CDC37, H2BC4, SDHC, KRTAP4-2, DOHH, RAD9A,
RNF4, MED26, VPS51, RRP15, BANF1, ELP2, POLD2, CHCHD1, UTP11, RRN3, PHB1, PIP5K1A, RAD51D, ARID1A, CEP43, SLC7A6OS, EFTUD2, PFDN1, KIF18A, URM1, ST20-MTHFS, USPL1, RAB10, ACTB, RPP30,
ALG14, PMPCB, RFC5, NCAPH, LSM4, ACTR10, MRPL10, NFYC, PRPF40A, ADRM1, RBMXL1, CYCS, TMEM258, MVK, GTF2E2, POP1, RCC1L, RPF1, UROD, CIAPIN1, MTPAP, GTF2H2C, RPAP2, PPIL4, PREB,
NOL12, MEPCE, OGDH, UQCRC1, RPL15, RBBP8, INTS13, CENPH, NUDC, GTF3A, HNRNPU, ZNF207, CYB5B, TNNT2, ATF4, ADAT2, MBTPS1, ZNF468, ATP6V1E1, CDK2, KRTAP5-7, RPS15, RAD17, TYW1B, TOMM20,
BRF1, ZNF253, MED1, TIMM44, ZNF676, TOE1, ZNG1B, RARS2, SDHD, ATP5F1E, ZNF816-ZNF321P, RPLP1, UQCRH, DNAAF10, MED21, ATR, FAM86B1, CTDP1, DYNLL1, GSTT2B, NAT10, SOD2, SPATA31A6, NDUFAB1, PAXBP1,
PPP4R2, UBE2L3, CSDE1, SMARCC1, SPDYE1, HSPA5, POLR1E, DIS3, CEBPZ, RHOA, RPA2, FEN1, YEATS4, HMGB1, ANAPC4, CDCA5, TUBGCP3, POLR2F, PRPF4, UBC, ESS2, ATIC, KLC2, CYC1, CAMSAP2,
TXNL4B, TMA16, PLA2G10, NDUFS5, DBF4, RIOK1, MED18, EXOSC6, RPS7, ELOB, CCDC174, ENO1, MED22, EAF1, VPS13D, RRP1, GGTLC2, IARS2, TOP1, DNAJA3, SIN3A, RPL23A, DDX18, ZNF559, KIF20B,
EIF4E, YPEL5, TSG101, CDK6, HECTD1, DDX19A, CCNH, CCT6A, PRAMEF17, TUBGCP6, NUP88, ALG1L1P, GET1, ACSL3, MARS2, KAT8, CPNE7, CPSF6, AK6, SPCS2, MVD, RXRA, RANGAP1, OR7A17, ABCF1,
TTC4, MRPS21, RCOR1, LETM1, PAK2, PEDS1-UBE2V1, PRPF3, ZBTB35, TUBA1C, CHORDC1, TRIP13, CFL1, TSPYL5, WDR3, NPM1, ZC3H18, ARPC3, COL17A1, POLR3E, RBBP4, ING3, MRPL43, TTI2, SGF29, GINS3,
ANKRD11, NPIPA1, SAMD4B, POLR1F, RUMY2, AAMP, SMC6, UBA2, CNOT1, HSP90B1, STAMBP, ZNF574, NOP9, B3GNT3, RINT1, TEX10, COG2, RPP40, ARPC4, EXOC8, CCAR1, TOPBP1, LIMS1, ADNP, NFYB,
DHODH, CADM4, PDCD6, MIOS, LSG1, EEF1G, POLA2, CHMP7, SUGT1, PSMB1, XRCC5, PPAT, TARS2, FNTA, SETD5, LINC03124, DHX16, MYH9, NUP160, ATP5MF, SRP9, CDC73, DHFR, FARSA, ANAPC5,
PRKRA, ACTR1A, SNRNP40, ESF1, RSU1, SNAPC2, LPA, LLPH, LSM5, POLR1H, TINF2, PPRC1, ARPC2, ATP6V1H, NSMCE3, NDUFAF8, CHMP3, NDUFB4, PWP1, RBM19, RPS27, SREBF1, H3-3B, HMGA1, GTF3C1,
TTF2, SF3B6, CENPT, MYO1H, PPIA, NFRKB, HNRNPL, RPAP3, YEATS2, USP10, OR5K2, PTAR1, HMGN2, OR11H1, NSMCE2, UPF2, HMGCS1, POLR3C, SRSF11, VHL, DOLK, DCTN2, MRPL38, SGO1, YTHDC1,
XRN1, KATNB1, IRAG2, PTPN1, HAUS3, LENG8, OGFR, POU5F1B, PARVA, MRPL12, ZNF317, BRPF1, SPTSSA, GTF2F2, TBCA, NMNAT1, SLC25A3, DDX46, NBPF3, POLR2K, HYPK, HLA-C, CEP85, USP39, PDE4DIP,
ZNG1C, PHAX, KLF5, PPP1R11, TPR, ZWINT, MRPL45, PTCD3, RTRAF, GSDMA, UBA52, RPS19BP1, CEP131, EXOSC3, RNPS1, MCMBP, MYO9B, ITGA3, CSNK1A1, NOC2L, INS, H2BC13, NELFA, DDX59, DNAJC8,
COQ4, SLC2A1, NUP107, NAA35, ACTR3, RIOK2, ACIN1, KDM1A, BCAS2, CRLS1, DDX24, FPGS, DICER1, ABHD12, GALP, RPL28, USE1, DPY19L2, TERF2, MED25, NR2C2AP, SEC16A, RAD1, HJURP, CCNK,
YY1, PPP1CB, IFNLR1, AMD1, SPRTN, ZCRB1, RICTOR, FAM133B, EFR3A, TKT, TREML2, GJA3, GTF3C6, ATRIP, CYP4F11, ARF6, HARS2, MRPS11, DDX11, PSMG2, PAF1, ZGPAT, TAF10, CHMP4B, RHOQ,
TBC1D3B, PI4KB, DDX51, PSMD8, KRT10, SRSF6, ACTR1B, SDHAF2, SLC3A2, RSRC2, CNOT4, SEC61G, PICALM, LIN54, ORC3, SNRPA, PKMYT1, MTRNR2L8, CSTF3, TPRKB, DPH1, VPS37A, VARS2, COX7C, IMPDH2,
DNAJC9, OR4K1, FH, GCN1, SART1, PNN, INTS15, CYFIP1, RRAGC, TWF2, CNIH4, PMVK, NELFE, GTF2H1, YME1L1, YBX1, ADSS2, EIF3F, KIF14, DHX36, GBF1, CBX1, CNOT2, C19orf67, FAF2,
BACC1, WASHC3, CCNC, GFM1, INTS14, RARS1, NOP53, LSM11, PGAM1, CHMP1A, RBBP6, SCRT1, PRRC2A, DDX21, ATL2, FXN, UTP25, ATP6V1D, RBM42, SLC4A7, SLC7A5, NDUFA8, SLC39A5, EIF2B5, ARHGAP5,
BANP, EXOC7, CRIPTO, RABIF, HAMP, PXN, SDAD1, HNRNPR, ARFRP1, CENPC, ZNG1E, SETDB1, TELO2, SEPHS1, SETD2, SURF6, KCNG1, POC1B, 729574, NUP54, SMARCE1, GOLGA8N, NUBP1, UQCRC2, TUBB4B,
ATP5F1B, BRAT1, TADA3, NDUFB6, RPS21, HAUS4, TSEN34, KAT5, ACLY, GOLGA6L1, MST1, MYBL2, SP2, NDUFA6, C16orf86, SMG5, NR2F6, SETD1A, ZC3H3, CD151, CACTIN, RBM48, UBXN4, OR4N2, RAB18,
TSEN2, SHISA5, CDC25A, ZNF254, COG4, DPH6, E2F6, AQR, RPRD1B, OIP5, HSCB, WDR38, ADAT3, STRIP1, RAB21, UPF3A, GART, CLK2, NUP155, XPO5, ATXN7L3, KRTAP9-4, UGP2, TUBB3, OR1E2,
SLC35B1, SRCAP, PPP1R15B, TIPRL, OST4, FOXM1, ZNF442, PRKAR2A, ZBTB7A, EXOC4, STIMATE-MUSTN1, DDX39A, LTV1, DHX9, ARMH3, MGAT1, ZNF705A, CBFB, MED24, H2BC6, KRT8, RCL1, MAPKAP1, ZNF407, IMPDH1,
NOL8, SLC1A5, AGAP5, RPL36AL, VCL, KANSL1, PTPMT1, OR1D2, SLC16A5, STON1-GTF2A1L, RNF25, RGP1, EXOSC9, CRK, ICE1, ELOA3BP, ESPN, PDPK1, EXOSC1, FTH1, SNAPC4, MRPS35, TCOF1, NDUFA2, COQ5,
IER3, HS6ST1, LAMTOR4, UNC50, MSRB1, GDI2, RFC4, EEF2KMT, METTL3, BSCL2, TAF2, TTC1, TPT1, FOXD4L6, WDHD1, MRPL4, FRG2, XRCC2, TXNRD1, C19orf53, UBQLN4, CTAGE9, SPDL1, H3-3A, PEX1,
ZNHIT6, NCOA5, CCT7, FOSL1, NAA25, GET4, NUDT4, FBXW9, SNX17, WTAP, PPARG, CS, FTSJ3, CWF19L2, CEP192, LSM10, TFPT, RPIA, NUCLEOLIN, XRCC3, CMIP, MTR, PNPT1, TMA7, SOX15,
EIF3J, NXT1, ZC3H8, ARGLU1, MYBBP1A, RRP7A, SRPRA, GTF3C3, CAP1, ELAVL1, PTPN11, PEX26, PABIR1, TACC3, PSMD9, PSMG1, VPS29, FIS1, NDUFB3, METTL1, TIMCC, MED28, SSBP3, ODAD1, RMI1,
ENTPD2, MRPS16, PFKFB4, ZNF687, PHF12, SPDYE2, EIF1, BNIP1, STN1, MRPL41, GTF2H3, CYP2A13, WDR70, SPATA13, MRPL16, RAB14, DPF2, PSAT1, MEAK7, TRMT6, TMEM167A, MRPL55, KCNA10, VPS35, DDX20,
STIL, PALM2AKAP2, MYBL1, FAM25G, SNAI2, MRPS14, PRAMEF5, POLRMT, PHKG1, NOM1, ATP5F1D, ZBTB39, CFLAR

Cells: NCI-H520 (Non-Small Cell Lung Cancer Cell Line)
Setup: Timecourse, 21 Days
Phenotype: cell proliferation
